Organism: Homo sapiens
Source: Enrichr library LINCS L1000 Chem Pert Consensus Sigs
Set type: genes differentially expressed after treatment with a drug or compound
Resource: https://maayanlab.cloud/sigcom-lincs/#/Download

Up-regulated or higher (244):
ABCG2, ABHD17B, ADA, ADAT1, ADGRL2, ADH5, AGTPBP1, AK4, AKR7A2, AKR7A3, ALOX5AP, ANXA6, AOC1, AQP4, ARG1, ARHGDIB, ASCL1, ATP5PD, BCL11A, BCL11B, BDNF, BEX1, CA12, CA2, CA9,
CALML3, CALML5, CAMK2N1, CAPRIN1, CAPZB, CARMIL1, CD248, CD34, CDC42, CDH6, CLIC1, CLTB, COG7, COMMD10, COX4I1, COX7B, CRABP1, CSRP2, CTNNA2, CXCL14, DCTN4, DHTKD1, DIO2, DIRAS3, DLD,
DNAJC7, DNM1L, DNTT, DSG1, EAF2, ECPAS, EIF1AY, EIF4E, EIF5, EPHA1, ERAP2, ERLIN2, ERP44, FABP7, FAM107A, FAM162A, FAR2, FCGBP, FEM1C, FERMT1, FLT3, FNBP1, FOXF1, GAL, GALNT6,
GAP43, GATM, GJA1, GLIPR1, GNA13, GNAQ, GPM6B, GSTO1, GTPBP8, GUCY1A1, GYPC, HAL, HBB, HEATR1, HILPDA, HLA-DQA1, HLTF, HOPX, HSDL2, HSPA2, HSPA5, HSPD1, IL2RG, IVNS1ABP, JPT1,
KDM5D, KHDRBS3, KIF20A, KLF7, KRT1, L1CAM, LAMA4, LAMP5, LAPTM5, LCP2, LMO2, LPAR1, LPL, LRRC17, LRRN3, LY6D, LYPLA1, MAGT1, MAP2K6, MAP7, MBP, ME2, MECOM, MEIS1, MFAP4,
MLF1, MRPL22, MRPL39, MRPL42, MRPS33, MYBPC1, MYCN, NANS, NCBP1, NDNF, NEFH, NEFM, NELL2, NKG7, NPM1, NPTX2, NR3C1, NR4A3, NREP, NRIP3, NTRK2, NUP85, NVL, OLFM1, OPN3,
OXTR, PCOLCE2, PCSK1, PECR, PFKL, PLA2G2A, PLEKHM1, PLIN2, PLP1, PLPP3, PMP2, POGLUT1, POLE2, PPBP, PPP2R3C, PRKCQ, PRMT1, PRPF4, PSMA3, PSMB7, PTCH1, PTGER4, PTPRZ1, PTX3, PUF60,
PXMP4, RAB11FIP1, RAB8B, RABEPK, RAD23B, RAPGEFL1, RBBP4, RBMX, RBP1, RCAN1, REEP1, REEP5, RHOH, RNF125, RPP40, S100A7, S100A8, SCG2, SELENOW, SEZ6L2, SLC15A2, SLC22A4, SLC2A5, SLC35A5, SLC4A1,
SLC4A4, SNAP25, SPARC, SPINK2, SPINK5, SPOCK2, SRGN, SSR1, SSR3, STK10, STK17A, STMN2, STOM, SUPT3H, SYT1, TARBP1, TCTN3, TDO2, TEX10, TFDP2, TLE4, TM9SF3, TMEM176A, TMEM176B, TMEM38B,
TMOD1, TOX, TRAPPC3, TRH, TRMT2B, TSPAN31, TTC1, TXN, TXNDC9, TYRP1, U2AF1, UBB, UQCRQ, VAV3, XPO7, ZFP36L2, ZNF217, ZNF274, ZNF329

Down-regulated or lower (246):
ACTN4, ADIPOQ, ADIRF, AGR2, ALOX5, AMIGO2, AMOTL2, ANKRD10, APOD, ARAP1, ASNS, ASPH, ASPN, BGN, BIK, CAPN1, CCDC69, CCDC92, CCL19, CCL20, CCL8, CCN1, CCN2, CCND2, CD163,
CD55, CD70, CD9, CEACAM6, CEBPB, CEMIP2, CFB, CHIC2, CIAO3, CKB, CLEC10A, CNN3, COL10A1, COL11A1, COL14A1, COL9A3, COMP, COMT, CP, CPB1, CREB3L2, CRISP3, CRISPLD2, CST3, CTSH,
CUX1, CXCL10, CXCL13, CXCL2, CXCL8, CXCL9, CYFIP2, CYP11B1, DCN, DDX3X, DHCR24, DIP2C, DOCK4, DOCK9, DSP, EGR1, ENAH, EPS8, FABP4, FADS3, FAM114A1, FAP, FGF13, FNDC3A, FOLR1,
FOXO1, G0S2, GAS1, GAS6, GCHFR, GMPR, GNA11, GOLGA8A, GPER1, GPNMB, GREM1, GSDMB, GULP1, HDAC4, HIP1R, HNMT, HOOK2, HPSE, HSPA8, IDO1, IFI44, IFI44L, IGFBP2, IRF4, IRS1,
ISG15, JAG1, JCHAIN, KCNS3, KDM6A, KLHL2, KLHL21, KLHL9, KRT14, KRT17, KRT19, KRT7, LAMA5, LAMB2, LAP3, LCN2, LDLRAD4, LDOC1, LEF1, LGALS2, LGR5, LMCD1, LMO3, LRRC15, LSS,
LTBP3, LUM, MAF, MAGEA3, MAGED1, MAGEF1, MAMLD1, MAN2C1, MET, MFAP5, MICAL2, MICALL2, MMP1, MMP7, MPRIP, MT1M, MT2A, MX1, MYBL1, MYLK, MYO1D, MYO5C, NACC2, NNMT, NPC2,
NPY1R, NT5E, NUPR1, NUSAP1, NXN, OSBPL10, PDGFC, PDGFRA, PDZRN3, PEG10, PEG3, PGAM1, PHLDA2, PIEZO1, PKM, PLAAT3, PLAT, PLAU, PLEKHB1, PLIN1, PLXNB2, PMP22, PNOC, POSTN, POU2AF1,
PPARG, PRKCZ, PXDN, QPCT, RAMP1, RARRES1, REG1A, RIN2, RIPOR2, RNF6, RPS6KA2, RRAGD, RRS1, RSF1, RTN3, S100A10, S100P, SCD, SECISBP2L, SEMA3C, SERINC5, SERPINA1, SERPINA3, SERPINA5, SFRP4,
SGCE, SGK1, SH3BP4, SIGLEC1, SLC19A2, SLC38A1, SLC6A14, SLC7A5, SMAD7, SMC1A, SMCO4, SOCS2, SORBS2, SOX9, SPP1, STC1, STK26, SULF1, SUN1, SVIL, TAGLN, TAX1BP3, TBX3, TCFL5, TCL1A,
TGFA, TGFBI, TGM2, TIMP1, TM4SF1, TM7SF2, TMEM123, TNC, TNFSF13, TPD52, TSPAN8, TULP4, TYMS, VCAN, VTCN1, WNT5B, WTAP, YBX3, ZBED2, ZBTB16, ZCCHC14

Set: VT-464
